AOC1
Homo sapiens, Enrichr library LINCS L1000 CRISPR KO Consensus Sigs

Set type: genes differentially expressed after knockdown, knockout, mutation or overexpression of the named gene
Resource: https://maayanlab.cloud/sigcom-lincs/#/Download

Up-regulated or higher (247):
CALML3, CYP4F3, ACAT2, CNTNAP2, AOC1, SLPI, ITGA6, HMBS, SPRR1B, PLK1, KLF13, MFF, KIF20A, ZFP36L2, ELANE, PIGR, MATN2, FRZB, ARMC1, CLC, CTSG, GALNT3, SPON1, ASF1A, ID1,
MAP2K6, AKR1B10, ZDHHC13, XPO7, CLCA1, RAD51AP1, PCK1, RPRD1A, ADAMDEC1, CCND2, PRR5L, MT1F, LPCAT4, LRRC19, ADAM28, SLC27A2, XRCC5, ME2, CCL19, SEPHS1, PTK2, CEACAM7, KRCC1, ESRP1, TMT1A,
KRT5, TUBGCP4, CPS1, LANCL1, ADH5, DCK, CBX5, GLUD2, SLC38A1, PEX2, HHEX, SMARCD3, SLC37A4, AGPAT5, MXI1, NDUFV2, CHP1, TUBA4A, RPL39L, NHERF1, CDC42, STK10, NR3C2, OIP5, PAK1,
SFRP1, FGFR3, SMIM8, FBXO5, NCK1, AFG2B, TMEM106C, PPP1R13B, SLC16A1, MRPS18B, SCGB2A1, SLC26A3, CA12, GPRASP1, PIGB, WT1, MMP12, CPE, SELENBP1, CALML4, BEX3, NAT1, OLFM4, SELENOP, ZG16,
PKP2, GGH, DDHD2, TSPAN7, MECOM, RIDA, PDIA4, UGT2B15, HOXC6, DEFB1, PLPBP, SUCLG2, COL4A5, MT1H, HSD11B2, PSAT1, RPS6KA5, ATAD2, CLDND1, MT1HL1, MS4A3, FAM171A1, FTO, TFDP1, MDFIC,
CEP55, DEFA4, SRSF1, SMAD4, DEFA6, PPA2, MGAT2, RAB32, PI3, PCLAF, SCGB1D2, MT1G, AQP8, PSRC1, SPC25, IMPA2, ITM2A, TMEM126B, TBC1D9B, SPRR1A, PAXIP1, PDE8A, CXCL12, SLC26A2, MT1E,
CEACAM8, FERMT1, PRDX2, CA4, CCNA2, NDN, COMMD10, ESD, MRPS7, ATG5, GSTM3, SPAG5, GUCA2A, RAB2A, SST, UNG, KRT20, CDKN1B, CALD1, SLBP, TBL1XR1, MT1X, FBXO21, PBK, GLTP,
DEFA5, ALDH1A1, SERPINA1, PRTN3, SIRT3, ADD3, POLE2, GSTA1, C7, CDCA4, MAP7, NTS, TCF21, IFRD2, ITM2C, OLFM1, CDS1, COL4A6, ERLIN2, SYT1, CA2, MUC2, ASF1B, MRPL15, AMFR,
HACD3, PGAM1, ENPP2, SNAI2, CPA3, MPO, FBXO3, MMP9, FABP1, CRABP2, IKZF1, SNAP25, BPI, HNRNPA0, RPA3, PIN1, DSG3, NEIL3, CPOX, CKB, DAXX, RETN, LGALS2, ADH1C, LEFTY1,
ST6GAL1, MPZL2, FGFBP1, FKBP5, KIF11, ACSM3, MCTP2, RBBP8, CTNNAL1, PEX3, SLC6A15, UGT2B17, CES2, SPINK4, NUP37, CLCA4, COMMD8, HMGCS2, PTPRN2, RCN2, PCCB, SQOR

Down-regulated or lower (248):
ACADVL, ACOT9, ACSL1, ACTA1, ADAMTS1, ADIPOQ, AGR2, AHR, AKAP12, AMIGO2, ANOS1, AP1S2, APOD, APOLD1, ARFGAP1, ARMCX6, ATF3, ATP2B1, ATP6AP1, ATP9A, AZGP1, BAMBI, BHLHE41, BIK, BST2,
CCN1, CD36, CDH2, CDKN1A, CEBPB, CEMIP, CHAC1, CHIC2, CHST7, CKM, CLGN, CNPY3, CNR1, COL11A1, COL6A3, COL9A2, COLEC12, COMT, CRYAB, CSRP2, CTSA, CTSD, CTSE, CTSH, CX3CR1,
CYB5R3, DDAH1, DEPP1, DES, DHDDS, DKK1, DLC1, DNAJB1, DNAJC12, DUSP10, ECM1, EFNB2, EGR1, EGR2, EGR3, ELF5, EMP1, ENO3, EPHA2, ETV5, FABP7, FAM50A, FBP1, FBXO7, FHL2,
FOSB, FOSL2, GADD45A, GALNT7, GDF15, GGA1, GNG11, GPC4, GPRC5A, GPX7, GSDME, HCLS1, HDAC9, HEY1, HMOX1, HOMER1, HSPA1A, HSPA6, HSPB1, HSPB8, HSPH1, ICAM2, IER2, IER5, IFI27,
IFI44, IFI44L, IFI6, IFIH1, IFIT1, IGF2R, INHBB, IRF7, IRS2, ISG15, JUND, KDELR3, KIF2C, KLF2, KLF6, KLHL41, KMO, KRT23, KRT7, KYNU, LAMP1, LAMP3, LAT2, LBH, LGALS3BP,
LIF, LIMCH1, LIMS1, LMCD1, LMNA, LY6E, MAFF, MAP4K4, MB, MBNL2, MEF2C, MFAP3L, MGLL, MLF1, MLPH, MMP19, MMP7, MOXD1, MVP, MX1, MX2, MYBPC1, MYL1, MYL2, MYO6,
NAPA, NCOR2, NECTIN2, NEDD9, NEU1, NPDC1, NR4A1, NR4A3, NRCAM, OAS1, OAS2, OFD1, OXTR, P4HA2, PACSIN2, PDE4DIP, PDGFC, PEG10, PHLDA2, PIP, PLA1A, PLAAT3, PLD3, PLOD3, PLXNB2,
PMEPA1, POLD4, POLR2E, POSTN, PPP1R15A, PPP1R3C, PROM1, PSAP, PXDC1, PYGB, QKI, RABAC1, RAMP1, RANBP2, RCN1, RELB, RFTN1, RGS1, RGS4, RND3, RNH1, RTN2, RUBCNL, SAMD4A, SAT1,
SDC4, SERPINE1, SLC1A1, SLC7A5, SLN, SMAD3, SMARCA2, SORBS1, SPON2, SPRY4, SRPX, SWAP70, SYNM, SYT17, TAGLN2, TBC1D4, TBC1D8, TEX10, TFPI, THBS1, TIMP4, TIPARP, TLR4, TNFRSF10B, TNFRSF12A,
TNNC1, TNNC2, TSC22D1, TSPAN13, TSPO, TTC17, TTN, TUBB2A, TUBB2B, TUFT1, TWIST1, TYMP, UBE2L6, UBR4, VGLL4, VLDLR, VPS37C, XAF1, YTHDF1, ZFP36L1, ZMAT3, ZNF331, ZNF593
